Gene set: Cyclopropane Carboxylic Acid-375 mg/kg in Water-Rat-Liver-3d
Species: Rattus norvegicus
Database: Enrichr library DrugMatrix
Set type: genes differentially expressed in rat or human cells and tissues after a compound
Resource: https://ntp.niehs.nih.gov/drugmatrix/

Up-regulated or higher (299):
Cpeb4 Lamp2 Esd Ccl6 Arf4 Rbp1 Il1a Eif5 Slc6a12 Hadhb Slc40a1 Rps11 Hacl1 As3mt Tmem14c Tat Tmed10 Kgd4 Cp Myadm Banf1 Akr1c14 Pxmp2 Rack1 Stmp1
Vmp1 Acsm2 Slc38a2 Hmgn1 Ppp4r3a Aig1 Dusp2 Fos Txn1 Depp1 Serpind1 Slc10a1 Fmo5 Bcap31 Minpp1 Cth Csde1 Enpp3 Mrps5 G6pc1 Prkar2a Hcfc1r1 Mat1a Snx5 Rps8
Tmem97 Nfib Cpt1a Pfkfb1 Rbm8a Stat3 Uso1 Tacr1 Abcb11 Ppp1cb Etnk1 RGD1564906 Degs1 Apcs Mtch2 Aldh3a2 Immt Gadd45a Prodh1 Vnn1 Prdx1 Slc25a25 Polr1h Serpina7 Marchf6
Tmt1a Sptbn1 Pah C4bpa Cyp17a1 Hbs1l Cul3 Cnn3 Nedd4l Rpl23 Inhbe Akr1d1 Serp1 Rab11a Cops9 Glod5 Hectd1 Tm4sf4 Tmem147 Cstb Adh1c Ehhadh Snw1 Tnf Copa
Hmgcs1 Pecr Gk Adhfe1 Prps1 Ctsl Acox1 Klf9 Mfsd2a HSD3B Pcbp1 Asic3 Pbld1 Larp4b Slc27a2 Ndufb10 Fabp7 Iars1 Selenoi Eci3 Ebp Glul Sec11a Hspa8 Cpb2
Rnf181 Hprt1 Hadh C5l1 Msmo1 Zfp36 Rmnd5a Fcf1 Smim14 Arl8b Cisd3 Fmo1 F5 Nptxr Cyp3a18 Pabir1 Clk4 LOC679725 Pxmp4 Mgat3 Rps3a Acsl4 Cyb5a Pold4 Rpl21
Adtrp Vps51 Cyp2e1 Stradb Mrps18b Sds CES5 C4bpb LOC120102456 Bnip3l Cenpi Cpt2 Aadat Anpep Sar1b Rpl6 Tomm22 Napa Hrg Enc1 Hmga2 Zfp36l1 Cox17 Pnpla2 Herpud1
Fdft1 Psma5 Ddx6 Babam2 Slc22a18 Ephx2 Orm1 Wbp2 Nlgn2 Acadm Cmbl Zfand6 UGT1A6 Btf3 Gda Wdr83os Dmgdh Pgap6 Etf1 Ifrd1 Lrpprc Coa5 Hspe1 Polr2i Rbpms2
Gars1 Pcca Slc38a3 Atp1b1 Fbxw5 Psma6 Uqcrh Slc38a4 Ace Atp5mc3 Rdh16 Rb1 Kti12 Mrpl42 Pcolce Tpt1 Alb Lgals8 Hnrnpk Apoa1 Sorbs1 Gys2 Emc3 Rbis Sypl1
Txnip Clu Scn4a Psmc4 Psmb7 Cdv3l1 Serpina3n Kctd6 Cyp7a1 Psmd2 Mrpl30 Nr1h4 Zeb1 Slc6a13 Cidea Adamtsl4 Cox5a Mdh2 Cyp3a9 Cpq Ndufa5 Tgoln2 Crat Gdf15 Slc4a4
Kcna2 Dpyd Cdh17 Decr1 Cltc Ugdh Akr1a1 Trappc1 Psma4 Cyp3a23-3a1 Plekhb1 Popdc2 Dram2 Retsat Crot Gnmt Gsta2 Cyp2c22 C2 Rnps1 Chst10 Baat Tcp1 Dnajb9 Ndufa3
Gstt3 Sc5d Cisd1 Icam1 Hmgcr Btg2 Cept1 Serping1 Erlin1 Tmem176a Adora3 Igfbp2 Mif RGD1561181 Nudt7 Pck1 Cyp1a2 Vdac2 Rapgef4 Apoc1 Spcs3 Eif4g2 Psma1 Cdh1

Down-regulated or lower (301):
Dus1l, Psmb9, Bola1, Tyrobp, Ndufb8, Plg, Tubb4b, Pmvk, RGD1565157, Pdia3, Uqcc2, H1f0, Rps10, C9, Tsc22d1, Copb2, Slc39a4, Fahd1, Mrpl28, Ugt2b15, Smad5, Lcat, Itih3, Cdo1, Srd5a1,
Swi5, Mtarc2, Exosc4, Nudt16l1, Serpina11, Mrpl9, Fkbp1a, Ei24, Ube2r2, SULT1C1, Fth1, Gstm1, Gsta3, Sigmar1, Txndc15, Ca3, Ran, Ldha, Pdia4, Pts, Cideb, Upb1, Mrpl27, Slc22a1, Prdx4, Eln,
Nsdhl, Phb2, Grhpr, Plpp3, Manf, Kmt2b, Rarres2, Rpsa, Calm3, Use1, Ndufv2, Cyp2a2, Bri3, Sub1, Aox1, Lipc, Mst1, Tmbim6, Tprg1l, Ttn, Yrdc, Cyp2c6, C1qc, Tmem205, Pdk1,
Nr1h3, Hacd2, Lamtor2, Hnrnpm, Ldhal1, Mpnd, Atp6ap2, Cope, Erp29, Ebpl, S100a16, F10, Hp, Serpina10, Tmed7, Dio1, Furin, Bsg, Selenow, Asgr1, Aspg, Mgat4b, Apoe, Shmt2, Btbd2,
Eef2, Ube2l6, Cebpa, Nedd8, Klc4, Prodh2, Me1, Atp6v0b, Rnls, Atp5pb, Csad, Csrp1, Crem, Stac3, Fam98a, Ubl4a, Tgm2, Gcgr, Thap3, Apoa5, Cavin3, Abcc6, Atp5po, Nme2, Gamt,
Adipor2, Osgin1, Fasn, Khk, Map2k5, Psmb10, Bckdhb, C1qa, Otc, Gckr, Echdc2, Slco2b1, Serpina3c, LOC120101643, Sdf4, Fads1, Sod1, Gjb1, Rnase4, Sult1a1, Rps17, Sdf2l1, Pfdn5, Rpl39, Sult2a1,
Amacr, Serpina3m, Mpst, Ddc, Sod2, Trappc6a, Tmem134, Ftcd, Cyp2c11, Npc2, Lias, Comt, Egln1, Pgk1, C3, Bcas2, Gbe1, Mgst1, Macrod1, Insig2, Snrnp25, Ces1c, Nnt, Ostf1, Sumo3,
Apoa2, Lhpp, Ppa1, Aadac, Macroh2a1, Nherf1, Vkorc1, Scp2, Jtb, Pgrmc1, Fcna, Acsl1, Oaf, Alas2, Rida, Nubp1, Nme1, Clpx, Rnf128, Tst, Mrpl15, Acly, Selenbp1, Phlda3, Wbp1l,
Pgls, Rpl32, Sparc, Slc37a4, Fetub, Camk1, Mocs1, Nme3, Mgat1, Hao2, Nudt16, Msrb1, Selenop, Ephx1, Pkdcc, Nipsnap1, Asgr2, Lamp1, Gtf2b, Ppp1r3c, Spp2, Nr0b2, Dpys, Tram1, LOC685548,
Atp5f1a, Cib1, Gadd45gip1, Amfr, Stap2, Aif1, Nrep, Selenof, Pigr, Fbxo9, Col4a1, Usp5, Cd302, Inmt, Itm2c, Ivd, Fabp1, Sult1e1, Acad8, Plbd2, Fcgrt, Mbl1, Dhrs1, Stard10, Psme1,
Mpc1, Vtn, Dab2ip, Prph, Echs1, Fads2, Sdhb, P4hb, Ces1e, Tmed9, Gclm, Atp5mc1, Proc, Pgam1, Calm2, Ibsp, Fgb, Trir, Tmem256, Acads, Cdc50a, Mxd4, Itpa, Eif4a1, Adi1,
Tmem50a, Ndufaf8, Dcxr, Tmed2, Gchfr, G0s2, Gc, Znrf1, Slc22a7, Carhsp1, Arf5, Mfn2, Fahd2a, Cfi, Ltap1, Bkgd, Agt, Pccb, Acaa1b, Pnp, Pklr, Sec22b, Rps19, Ang, Pop5
